Set: methotrexate homo sapiens gpl570 gds4272 chdir
Species: Homo sapiens
Database: Enrichr library Drug Perturbations from GEO 2014
Study: GDS4272
Set type: genes differentially expressed after treatment with a drug or compound
Resource: http://www.ncbi.nlm.nih.gov/geo/

Up-regulated or higher (155):
1565913_AT, 213650_AT, 214807_AT, 235743_AT, 236375_AT, 239649_AT, 241060_X_AT, 241702_AT, 241849_AT, 242024_AT, 244302_AT, AA460153, AA526387, AA713522, AA744508, AA769202, AA778783, AA811257, AA863112, ABLIM1, AF085936, AF116638, AGAP4, AI017540, AI022132,
AI051967, AI123399, AI221207, AI417117, AI424825, AI701943, AI760356, AI820802, AI949690, AK024255, AK024629, AK025101, AK026261, AK026789, AL049278, ANKRD11, ANKRD36, ANKRD36B, ARHGAP18, ATRX, ATXN7L3B, AW590853, B2M, BC010059, BE082914,
BE348304, BE466173, BF062399, BF244402, BF512491, BF515592, BOD1L1, C5orf24, CCDC186, CCDC88A, CELF2, CEP350, CEP57, CHD4, CHD9, CLIP1, CLK4, CNTRL, CXCL5, CXorf38, CYCS, DDX17, DDX39B, EEA1, EIF4G1,
ERC1, EZH1, FCRL5, G2E3, G3BP1, GABPB1-IT1, GPAM, H4C3, HECTD1, HELB, IFI16, IKZF3, ILF3, INO80D, JAK1, KLF13, KMT2C, LARP1B, LIMA1, LIMS1, LOC100506312, LPGAT1, LTN1, LUZP1, MAP2K5,
NFAT5, NFATC2IP, NR4A3, OSBPL8, OTUD4, PCNP, PHF3, PHTF2, PLEKHA2, PRRC2C, PTPRC, RASEF, RESF1, RICTOR, RIF1, RNF19A, SAMSN1, SARS1, SART3, SCAF11, SEC22C, SF1, SKIC3, SLC16A7, SLC8A1,
SLFN5, SLX4IP, SMC3, SMCHD1, SON, SPAG9, SYNJ2BP, SYTL3, TAOK1, TBL1X, THAP6, THRAP3, TNRC6B, TRAF3IP3, TRIM11, TRIM14, TSPAN18, TTBK2, TTC3, UBE2W, USP16, X98206, YTHDC1, ZBED6, ZEB1,
ZNF254, ZNF567, ZNF641, ZNF655, ZNF814
